# Striatum Protein Module pM23 (Darkturquoise) PMID26900923

Organism: Mus musculus
Source: Enrichr library HDSigDB Mouse 2021
Set type: gene signatures collected for Huntington's disease research
Resource: https://www.hdinhd.org/

Genes (52):
Adcy3 Adprm Aoc3 Atp5pb Atxn2 Bcl2l13 Cacna2d2 Cadm3 Cbln4 Cldnd1 Dennd4c Dlst Dnajc11 Dnajc6 Eif2ak4 Emc7 Erp29 Fbxo21 Fbxo4 Fsd1 Golt1b Hnrnpc Hs2st1 Kpna3 Mcfd2
Micu1 Mpdu1 Mrm2 Mvb12a Ndufb7 Otub2 Pcyox1 Polrmt Prkcsh Ranbp1 Rmdn1 Rpn1 Selenoi Sh3kbp1 Slc25a19 Slc25a42 Slc32a1 Slc9a7 Synpr Timm22 Tmem67 Tpd52l1 Trmt11 Tulp3 Ube2b
Vrk1 Yme1l1

Study: PMID:26900923
